Organism: Homo sapiens
Source: Enrichr library LINCS L1000 Chem Pert
Set type: genes differentially expressed after treatment with a drug or compound
Resource: https://clue.io/

Up-regulated or higher (43):
- AAGAB (alpha and gamma adaptin binding protein)
- ADCY2 (adenylate cyclase 2)
- AHCYL2 (adenosylhomocysteinase like 2)
- AKIRIN2-AS1
- AKR1A1 (aldo-keto reductase family 1 member A1)
- ALDOB (aldolase, fructose-bisphosphate B)
- ASMT (acetylserotonin O-methyltransferase)
- ATP6V1E1 (ATPase H+ transporting V1 subunit E1)
- ATXN7L1 (ataxin 7 like 1)
- BABAM2 (BRISC and BRCA1 A complex member 2)
- BFSP2 (beaded filament structural protein 2)
- BLNK (B cell linker)
- BLOC1S1 (biogenesis of lysosomal organelles complex 1 subunit 1)
- BMP7 (bone morphogenetic protein 7)
- BRD4 (bromodomain containing 4)
- CLDN7 (claudin 7)
- CLPP (caseinolytic mitochondrial matrix peptidase proteolytic subunit)
- COL8A1 (collagen type VIII alpha 1 chain)
- EPS8 (EGFR pathway substrate 8, signaling adaptor)
- FAM50A (family with sequence similarity 50 member A)
- GPRASP3 (G protein-coupled receptor associated sorting protein family member 3)
- HESX1 (HESX homeobox 1)
- HHEX (hematopoietically expressed homeobox)
- HIF1A (hypoxia inducible factor 1 subunit alpha)
- HTATSF1 (HIV-1 Tat specific factor 1)
- IFNA2 (interferon alpha 2)
- INO80B (INO80 complex subunit B)
- LIPA (lipase A, lysosomal acid type)
- LSM14A (LSM14A mRNA processing body assembly factor)
- MARS1 (methionyl-tRNA synthetase 1)
- NOL3 (nucleolar protein 3)
- NPC1 (NPC intracellular cholesterol transporter 1)
- OCM2 (oncomodulin 2)
- PIGF (phosphatidylinositol glycan anchor biosynthesis class F)
- PNKP (polynucleotide kinase 3'-phosphatase)
- PRY (PTPN13 like Y-linked)
- RASGRF1 (Ras protein specific guanine nucleotide releasing factor 1)
- RASGRP2 (RAS guanyl releasing protein 2)
- TGFB3 (transforming growth factor beta 3)
- YME1L1 (YME1 like 1 ATPase)
- ZNF821 (zinc finger protein 821)
- ZNF83 (zinc finger protein 83)
- ZNF862 (zinc finger protein 862)

Down-regulated or lower (54):
- TP53BP2 (tumor protein p53 binding protein 2)
- LAMB4 (laminin subunit beta 4)
- ZNF329 (zinc finger protein 329)
- EFCAB11 (EF-hand calcium binding domain 11)
- PLEKHH3 (pleckstrin homology, MyTH4 and FERM domain containing H3)
- APOA1 (apolipoprotein A1)
- PHKA1 (phosphorylase kinase regulatory subunit alpha 1)
- HUNK (hormonally up-regulated Neu-associated kinase)
- YRDC (yrdC N6-threonylcarbamoyltransferase domain containing)
- ADCY9 (adenylate cyclase 9)
- GALR2 (galanin receptor 2)
- TBC1D1 (TBC1 domain family member 1)
- EAF2 (ELL associated factor 2)
- ATXN2L (ataxin 2 like)
- KCNA2 (potassium voltage-gated channel subfamily A member 2)
- CLEC1B (C-type lectin domain family 1 member B)
- TBKBP1 (TBK1 binding protein 1)
- ALDH9A1 (aldehyde dehydrogenase 9 family member A1)
- IDUA (alpha-L-iduronidase)
- HOXB8 (homeobox B8)
- TEAD3 (TEA domain transcription factor 3)
- CACNA1I (calcium voltage-gated channel subunit alpha1 I)
- BRF2 (BRF2 general transcription factor IIIB subunit)
- ATP5MJ (ATP synthase membrane subunit j)
- NALF2 (NALCN channel auxiliary factor 2)
- CCNB1 (cyclin B1)
- IRF5 (interferon regulatory factor 5)
- ADGRE5 (adhesion G protein-coupled receptor E5)
- EPAS1 (endothelial PAS domain protein 1)
- HUS1 (HUS1 checkpoint clamp component)
- BNIP3 (BCL2 interacting protein 3)
- GMDS (GDP-mannose 4,6-dehydratase)
- KCNA10 (potassium voltage-gated channel subfamily A member 10)
- CNOT6 (CCR4-NOT transcription complex subunit 6)
- OGDH (oxoglutarate dehydrogenase)
- LINC00472 (long independently transcribed non-coding RNA 472)
- EPHX2 (epoxide hydrolase 2)
- NTRK2 (neurotrophic receptor tyrosine kinase 2)
- HMOX1 (heme oxygenase 1)
- CLN5 (CLN5 lysosomal BMP synthase)
- CDC14B (cell division cycle 14B)
- HNRNPH2 (heterogeneous nuclear ribonucleoprotein H2)
- CRIPT (CXXC repeat containing interactor of PDZ3 domain)
- CAST (calpastatin)
- EIF3G (eukaryotic translation initiation factor 3 subunit G)
- PTPRC (protein tyrosine phosphatase receptor type C)
- SNX11 (sorting nexin 11)
- CEP85 (centrosomal protein 85)
- CASP1 (caspase 1)
- HOXD10 (homeobox D10)
- MAP2K7 (mitogen-activated protein kinase kinase 7)
- ARG2 (arginase 2)
- ALDOA (aldolase, fructose-bisphosphate A)
- TGFBR2 (transforming growth factor beta receptor 2)

Gene list: CPC014 SKB 24H-stock4s-23872-10.0
